Gene list: BRD-K04336022
Species: Homo sapiens
Database: Harmonizome dataset LINCS L1000 CMAP Chemical Perturbation Consensus Signatures
Set type: small molecule perturbation
Association: gene-small molecule associations by differential expression of gene following small molecule perturbation
Measurement: gene expression by L1000 assay

Increased expression (253):
PTTG1IP PSIP1 TAP2 CEP55 CRLF1 SRCAP TJP2 ZC3H13 EFNA1 PIK3R4 FNBP1 KIT CCT3 RPLP0 IL4R RCL1 SEM1 MVB12B RAB35 ATP2C1 ZNF106 DRC11 MPIG6B PRUNE1 TOP1
GLO1 EPRS1 LTA4H GM2A SNPH ZNF609 RDH8 TBX4 AGPAT1 SLC2A9 TAP1 KCNC2 PPP2CA LGR5 CCND3 TEKT2 CAB39 BICD2 NKX2-1 CDC37L1 F11R ISOC1 GATA1 ZFAND5 TMEM59L
ADAMTS7 WAPL PUM3 RPL30 DCTD CTF1 ECPAS LIM2 CEP85 CDK13 GFRA3 MTDH NUP98 VWA7 COPS2 PDZD7 VCP PDE1B SRPK1 PRSS22 FBXO42 RPS2 CYP1A1 FOXJ1 PSPC1
PITRM1 HGFAC CDC5L ZFC3H1 MYCBP2 MYO10 MUC5B NFKBIL1 DDR1 TIMM17B AGTR2 DRD5 CTDP1 CLTB IQGAP1 ITGB1BP2 GJC2 FSCN1 EPN1 PIAS3 ADIPOR2 TGM2 COBLL1 CAPN3 SH3BP4
JCAD PPP2R2A DUSP7 ACTL8 HAND2 PPP2R5D CASR RANBP6 GHSR PGBD5 NPTN PTCRA NFX1 MAP6D1 SEMA4A CNMD PLAA TMEM87A CLDN6 MFNG CUL3 RSU1 LMNA IGF2R RHOBTB2
PLEKHJ1 MAPK8 RBBP6 TRAK2 POU6F1 NPHP4 NACAD MTO1 RPS3 TAL1 IL33R WNT7A ZNF592 DAPK3 IL23A FASLG FMOD PGR CCDC88C UVRAG CD46 ACTN3 SRPRA DNAH9 GJB5
MRM1 RNF111 ST14 S1PR2 RGS6 CHIA GFPT1 PFDN2 KHSRP CLIC3 CSF2RB SH3BP1 HERC1 IDO1 SELP CCNG1 MALT1 URGCP MYL7 PRDM10 FBXW11 GPR107 MEX3D JAK2 RPL9
COL11A2 DGCR5 MPPED1 NEO1 AFG3L2 WNK1 MAG C1orf35 APOBEC2 BRD3 SPTBN4 TBC1D4 DYRK1A RPAP1 TSPAN8 MYOF YKT6 CUL7 EVX1 RPL4 LMO3 ARID3A MAPRE1 TACR3 SOX17
EXOC6B TNFRSF17 BPIFA1 RPS13 ST3GAL2 MMRN1 CACNA1H WNT6 MUC16 DRICH1 JUN DAPK1 PSMD1 MAN2A1 CHST4 MAP2K1 PICALM ZDHHC18 IFNW1 TCF15 CERS2 PRODH MEF2D SAA4 N4BP1
NRDC B4GALT3 IRF6 CDH4 SETD3 NCAPD3 OSBP SLC22A13 PRSS1 CLDN9 DNASE1L2 TRHR HAPLN2 CCL18 TMEM132A MPI RBM19 ALMS1 MTOR PBRM1 TM9SF2 RRP1B BORA AQR TJP1
NCBP1 PLEKHO2 UBAC1

Decreased expression (268):
NME1, TSN, ERH, CNTN1, SNRPN, SPATA7, MT1HL1, SMARCD3, MT1F, MT1E, BBS10, MT1H, OPRPN, HSBP1, NETO2, NFYC, CDKN3, FKBP4, NCBP2, TEAD1, MAN2B1, GINS1, TUBA1B, GPR19, BAALC,
SYNJ2BP, C10orf88, GTPBP8, SEC14L1P1, PROS1, SSPN, TRIM9, POU3F2, ZNF226, LAPTM4A, PCLO, AK4, PTPRK, RTL8A, KRT12, VAMP4, MTARC2, CLEC2D, MMP27, SLC3A1, KRIT1, INHBB, GEMIN8, CD72, LGALSL,
LYRM4, GLOD4, NPY6RP, C17orf75, PDSS2, CILK1, ZP2, H2BC5, RPGRIP1, TCEAL1, PCGF2, WNT16, TSPO, RNFT2, SGCE, PCMTD2, HNRNPH1, DCAF13, RARRES1, BDNF, CERS6, NFIB, DNAJC22, ZSCAN12, RFNG,
ZNF395, F12, ZNF248, IFT22, SLC16A6, PHYH, FANCA, SDC3, MINAR1, IGFBP7, RPL37A, FPGT, ASB8, SDHAF3, TMEM184C, RPL32, PFDN5, PPCS, MT1G, CIAO1, CFD, SCG5, CEP112, LACTB2, MID1IP1,
WDR45B, CDC7, EEF1A1, DNPEP, NRIP3, P3H4, CENPX, BIRC5, KLHL29, GABRG2, ERCC1, AIRIM, TAF13, EPPIN, RPL23AP7, CEP70, ZNF639, GHR, MAB21L1, TMEM106B, COL4A3, TFDP3, PAK1IP1, MID1, FGF12,
CYP17A1, CSRP2, SLC50A1, HMGCS2, ADAP2, DNAJC28, RAB8A, GATM, ARL4A, SUMO4, YBX2, CDHR5, LAMB4, NXT2, SPTLC3, FAM114A1, GMFG, ANK2, ZNF23, CHPT1, KRABD4, CYBC1, CADM4, LAMTOR3, U2AF2,
SPATA6, XPNPEP3, RXYLT1, NBEA, CRCP, NOVA1, FZD3, FCMR, RPA3, ZNF587, TWIST1, PBLD, POM121L9P, EFCAB11, RAB29, NOL10, ARHGAP5, FLT3LG, CEP15, HESX1, ANAPC10, MANBA, BUB3, ASB13, S100A13,
ALDH3B2, CHKB, PPIC, EXT1, NDUFB2, NAP1L1, SORCS3, TKTL1, TP53AIP1, FKBP1A, CDADC1, GPD2, PRR15L, VSIG10, TFAP2C, ADAT1, DDX18, H1-0, SUPV3L1, EN2, YEATS4, PLAAT1, CLGN, ANKH, ZNF440,
ZNF302, TMEM208, RAE1, ZNF345, MRS2, DCXR, AP4S1, PPIA, CKS1B, TRAPPC13, C1D, NHLRC2, EPO, ZNF14, HTRA1, PRPF39, NGFR, DPH5, ITGB3BP, MRPL20, ZNF484, MATCAP2, PDK4, COX16, KLF9,
CDKN2C, RMND1, MBTD1, ATP5F1E, CLCN5, ANXA9, WDR70, GSTM4, TMCO1, ARF3, ABCG2, NRXN2, TPD52, FGF20, NDUFB3, EDEM2, PTPN18, MAPK8IP3, GTF2H2B, KCNK1, ZFHX4, RAB40B, RBX1, BLZF1, BICD1,
RBBP5, SEC61G, CNGB3, ZNF112, NUP85, MCUR1, ZNHIT1, LDLRAD4, PEG10, NUDT6, ZNF614, G0S2, FGF4, IKZF2, SPINK2, CRIPT, NME6, PSMB6
